# 7d TCP

Organism: Rattus norvegicus
Source: Enrichr library TG GATES 2020
Set type: genes differentially expressed in rat or human cells and tissues after a compound
Resource: https://toxico.nibiohn.go.jp/english/

Genes (472):
Slc7a2, Ctse, Rps6ka3, Zdhhc2, Stard13, Lrtm2, Robo2, App, Pik3c2g, Usp9x, Nrg1, Abca8a, Rnf103, Tlr4, Lrp2, Dst, RT1-Db1, Ier2, Pter, LOC102554026, Tnrc6c, Aldh1b1, Gbp2, Ablim3, Adgrf5,
Ikzf5, Eri2, Ugt2b34l1, Cela1, Chmp4c, Gar1, Plin3, Lrp5, Gpt, Pxmp4, Tent5c, Rcan2, R3hdm2, TIC1, Pik3r1, Rsu1, Chd1l, Cavin3, Sync, LOC134484068, Twnk, Xiap, Fgl2, LOC102546766, Etnk1,
Atp2a2, Insig2, Csf1r, Elovl5, Me1, Lepr, Hyou1, Cyp51, Lgalsl, Gask1b, Clock, Npas2, Rexo4, Zbtb20, Atrnl1, Psat1, Arl6ip1, Hectd2, Gpbp1, Plekhb1, Myo1b, Syf2, Ugt2b, Ppp1r2, Ect2,
Glyatl2, Ube4a, Sqle, Zwint, Osgin1, Otud4, Eef1akmt2, Cpt1a, Cd5l, Champ1, Fgr, Vnn1, Trip6, Timm10b, RT1-Ba, Amacr, Glyctk, Abcc6, Hebp2, Ptprs, Csrp2, Tgfbr1, Gemin8, Rbms1, Gldc,
Cxadr, Adora2b, Ptprk, Ltbp4, Creg1, Mapk9, LOC501038, Mvk, Mical2, Nedd4l, Cyyr1, Anxa7, Knstrn, Cd74, St8sia1, Prps2, Comtd1, Ms4a6a, Mcrip2, Hsd17b6, Lgals2, Cdc20, Zfp157, Pclaf, Kifc3,
Zfp518b, Mif, Tfdp2, Tfec, Sult2a6, Fkbp11, Wdr47, Haus6, Map2k6, Nckap1l, Gsta3, Kcnj15, RT1-CE5, Mertk, Gfra1, Sez6, Sult1c2a, Lcp1, Ildr2, Thrb, Tsc22d1, Hmmr, Cybb, Slc13a4, Aspm,
Adam15, Kif20b, Olr59, Mpzl2, Ghrl, Gulo, Dlgap5, Slc8a1, Ca2, St8sia3, Mmd2, Yipf2, RT1-Da, Inmt, Col6a3, Ggt1, Slc25a48, Lin54, Smoc1, Hibch, Pde7a, Itgal, Apol9a, Adgrg2, Slc1a2,
Igsf10, Gpld1, Ecd, Ptgr1, RT1-S3, Chm, Ift25, Pelo, Slc25a13, Asns, Gpnmb, Nusap1, Klhl42, Scd, Kctd9, Atp5if1, Acp5, Mier1, Papolg, Stbd1, Smpd3, Slc6a6, Abcc8, Mtmr7, Itgb3bp,
Fabp2, Gna14, Tom1l2, Calr3, Idnk, Cdh11, Sigmar1, Abcc3, Ptprc, Ctsh, Prnp, Gstm7, Gcnt2, Pdcl3, Borcs8, Prtg, Slc35e3, LOC102546432, Cdk1, Acox2, Zdhhc23, Fnip2, Calcrl, Atp1a1, Il1a,
Abcc9, Apbb3, Reep6, Glrx2, Gstp1, Ptprj, GM4961, Pdgfrb, Msn, Cacnb2, Pm20d2, Cryl1, Cib2, Eea1, Ptprf, Aurka, Mgst2, St6gal1, Fchsd2, Spin2b, GM20498, Kiaa0040, Tbc1d23, Chpt1, Chchd6,
Slc6a9, Ano7, Mga, Pcdh18, Ehbp1, Clec4f, Apoa4, Slc22a5, Sds, Zfp266, Ugt2a1, Rex1bd, Klhl7, Manea, Nr5a2, Slc17a4, Cystm1, Cyp3a9, Mlec, Ifnar1, Il33, Ceacam1, Cltb, Ripk2, Tfap4,
Gls, Gls2, Ivd, Plin2, Zfp275, Gnmt, Ggact, Ccnl2, Stac3, Ca5a, Add3, Col3a1, Cd276, Ppfibp1, Nectin3, Acaca, Por, Icoslg, Prc1, Acp3, Cyp1a1, Cldn10, Adgrl2, Slc38a3, Gsta4, Ak4,
Prkacb, Rrm1, LOC100360470, Sulf2, Slc41a2, Lgsn, Rnd3, Serinc5, Tstd1, Cyp2t1, Ranbp2, Atp2b2, Ephx1, Vps41, Agl, Itgae, LOC100911506, Raph1, Tle3, Cyfip2, Angptl2, Mki67, Gbp7, Slc30a10, Aurkb,
Pklr, Antxr2, Smim15, Ireb2, Slc29a1, Abcb1a, Spc25, Syne2, Acat2, Got1, Ccnb1, Prodh1, Tlr8, Ppp1r10, Plxnb1, Gbgt1, Tiparp, Fan1, Acsm3, Trim2, Cd99, Fgd2, Cpb1, Syne1, Tusc3,
Anxa3, Ddx17, Cnpl, Slco1a4, P2rx5, Asb5, Sardh, Nox4, Hemgn, Snx10, Msmo1, Fyb1, Zfp68, Loxl2, Cacna1f, Slc22a8, Dusp6, Slco1a6, Bmf, Dbr1, Ap1s2, Ca3, Prkd3, Herc1, LOC100912002,
Eif4ebp1, Nr3c1, Arhgap11a, Gnat3, Idi1, Lox, Bhlhe40, C11h21orf91, Apex1, Homer1, LOC102550606, Ermp1, Atrx, Malsu1, Slco2b1, Hexim1, Wipf1, Serpina4, Ap5s1, Mvd, Ccnb2, Trib3, Hdc, Atp2c1, Rexo2,
Gstm4, Obp3, Mrps33, Tpm3, Atp8b1, Cyp26a1, Top2a, Col5a2, Cimap1b, Oaf, Tm7sf2, Igg-2a, Agxt, Aldh1a1, Ugt2b1, Corin, Cidea, Phgdh, Trim59, Tfcp2, Dusp1, Jcad, Kyat1, Cdca3, Itgb2,
Acsm2, Usp46, Adrm1, Col1a2, Tma16, Igf2bp3, Rsad2, Bud23, Il17ra, Slc30a1, Cdkn3, Aff4, Spata33, Crym, Ddx3x, Tgm4, Arhgap6, 2610008E11Rikl, Kif20a, Il1r1, Tbl1xr1, Wsb1, Galnt1, Bcl6b, Akr7a3,
Sfmbt2, Hyal3, Gstt1, Plce1, LOC102546992, Eepd1, Hyls1, Parpbp, Hivep1, Aldh1a7, Lyst, H1f0, Yars2, Mup4l1, Papss2, Crem, Sri, Hmgn3, Taf3, Abcg5, Nuf2
